Meloxicam-0.6 mg/kg in Corn Oil-Rat-Kidney-0.25d
Rattus norvegicus, Enrichr library DrugMatrix

Set type: genes differentially expressed in rat or human cells and tissues after a compound
Resource: https://ntp.niehs.nih.gov/drugmatrix/

Up-regulated or higher (354):
Selenbp1, Cd63, Gnmt, Pabir1, RGD1564906, Psmd6, Slc25a10, Zfp746, Ttc1, Mrpl28, Acta2, Guk1, Defb1, Slc3a2, Atp2b1, Echdc2, Abhd17c, Txndc12, Pacsin2, Cpq, Crym, Dpys, Upb1, Chchd4, Acsm2,
C5h1orf210, Atp6v0b, Alad, Rack1, Tyrobp, Dcxr, Timm17b, Psmb3, Gsr, Bola1, Rpl23, Slc27a2, Slc22a12, Babam2, Hsd11b2, Abcb10, Tmem50a, LOC120101643, Nedd8, Ugdh, Ndufb10, Fuom, Maf, Dao, Id1,
Agxt2, Haao, Psmd12, Vps29, Ezr, Tent4b, Rbis, Tpt1, Zfx, Galnt11, Igfbp3, Rps11, Chchd3, Mrps16, Shmt2, Espn, Snw1, Ran, Hspe1, Mrps14, Tbca, Uxt, Cubn, Thnsl2, Slc22a2,
Gars1, Ephx1, Erp29, Herpud1, Ppargc1a, Abca2, Sar1b, Coa4, Xpo1, Dram2, Ywhah, Hsbp1, Hcfc1r1, Gc, Selenop, Alb, Aspg, Nfib, Slc3a1, Golga7, Mrps25, Nat8f3, Arl8a, Cdc42, Dgkg,
Psma1, Bkgd, Pfdn1, Hsd17b1, Copb2, Emc3, Gsta2, Mrpl53, Ppp1ca, Enpep, Mlycd, Hnmt, Mrpl42, Atp6v1h, Hprt1, Thap4, Yipf1, Gramd1b, Sap130, Tmlhe, Iah1, Pdzk1ip1, Rufy3, Rnls, Mrpl11,
Fam107b, Atp5f1d, Scnm1, Atp5pb, Tmem252, Akt2, Ctsh, Cotl1, Nherf1, Bri3, Tmem256, Adi1, C18h18orf32, Gstm1, Gsta3, Msrb1, Fbp1, Acsl4, Plpp2, Rdh5, Fxyd2, Odc1, Paf1, Bsg, Fbln5, Stmn1,
Psph, Scp2, Hadh, Sccpdh, Tmem14c, Bola3, Fbl, Hspa8, Fbxo9, Dohh, Gclm, Nsa2, Prss8, Pold4, Luc7l2, Timm10, Nlrp6, Adora3, Sult1c2a, Cyp2c11, Rarres2, Lactb2, Tff3, Esd, Rab5if,
Src, Rps20, Lamp1, Mrpl30, Rps19, Glyatl2, Cdhr5, Cxxc5, Ptpn23, Eps8, Hspa5, Acadl, Mob4, Acadvl, Phpt1, Tns1, Tuba1b, Slc6a8, Kynu, Sctr, Zfc3h1, Ephx2, Dusp11, Snrpb, Slc22a1,
Cox19, Samm50, Tars1, Idh3g, Pccb, Fmnl1, Cdk1, Btf3, Apoo, Paxx, Lrp2, Pbld1, Rps10, Fth1, Psma4, Cryz, Arf5, Sdf2l1, Pah, Tmem126a, Fh, Camk2n1, Xylb, Larp7, Psma2,
Tubb4b, C13h1orf115, Ddc, Myh9, Cstb, Anpep, Calml4, Gatm, Jade1, Rpl39, Eif3g, Fundc1, Cox14, Slc19a1, Anxa1, Gchfr, Cox5a, Bet1l, Cideb, Aif1, Cyb5a, Rab11a, Rtl8a, Hspa2, Pyroxd2,
Rps6, Ces1c, Cd74, Pebp1, Hspbap1, Ldha, Bdh2, Slc39a8, Pmp22, Proc, Calm2, Lamtor2, Cela1, Sec22a, Ssna1, Ppfia4, Pgk1, Grhpr, Serpina3c, Eif2s1, Psma6, Slc37a4, Smad5, Mccc1, Ldhb,
Bcap31, Timm13, Hipk2, Ndufb11, Kmt2b, Nipsnap1, Mrpl16, Kmo, Rpl21, Mgat4b, Churc1, Ndufb5, Kifc1, Timm17a, Maged2, Cpt1a, Hand1, Taf13, Kcna2, Dph3, Plac8, Fmc1, Id3, Rnf181, Krt7,
Ndufb7, Pnp, Dynll1, Uqcc2, Cib1, Rnf7, Gstp1, Apoc1, Mrps33, Mrps7, Prdx2, Slc22a18, Arpc1a, Trir, Nubp1, Higd2a, Cox7b, Mcee, Calb1, Fkbp5, Prodh1, Grpel1, Txn1, Rdh16, Bhlhe41,
Scoc, Ppp1cc, Fmo1, Cyp4a8, Cops4, Slc17a5, Sparc, Fam20c, Rnf5, Ethe1, Lamtor1, Mpst, Hmgn3, Dio1, Apoe, Cops9, Slc29a3, Khk, Hoga1, Kdelr1, Ciao2a, Acy1, Stmp1, Prdx1, Cltrn,
Ndufa5, Pnpla2, Polr2f

Down-regulated or lower (246):
Lamp2, Eif4g2, Itgb1, Ybx3, Sptlc1, Zc3h15-ps3, Akr7a3, Ehd1, Tmed7, Ctsl, Tmed2, Gdi2, Bmi1, Rab11fip3, Irf2bpl, Zbed3, Kank1, Chpt1, Vps51, Acaa2, G3bp2, Tm9sf2, Glul, Galm, Sdhb,
Cmpk1, C17h6orf62-ps1, Itpa, Slco1a8, Pfdn5, S100a4, Klhdc8a, Adprs, Igfbp5, Vdac2, Apcs, Pcsk6, Tagln2, Fmo3, Atp6v1c1, Ndufb8, LOC103690178, Rexo4, Usp33, Akr1a1, Atp5mc1, Atp5mc2, Ppp1cb, Armc1, Trap1,
Hmgb1, Pecr, Ibsp, Prph, Dapk1, Cldnd1, Smtnl2, Lyar, Prmt7, Wdr13, Tyro3, Mrpl9, Cdc50a, Dcn, Inhbe, Folr1, Coa5, Pcca, Fam111a, Map4k3, Psmc2, Sod1, Mrps5, Ccn2, Rfc1,
Tacr1, Gbe1, Rps3a, Fbxo7, Rpsa, Ndufaf8, Pcbp1, Rps15, Atp5f1c, Snrnp27, Clpx, Eci3, Sypl1, Tie1, Sert1, Rfk, Acyp1, Scarb1, Fam180a, Clcnka, Atp5po, Uqcrc2, Cdipt, Slc38a2, Gclc,
Atp5mc3, Eif5, Rbm39, Tgm2, Spp2, Slc25a30, Bnip3l, Use1, Pck1, Pttg1ip, Tprg1l, Faap24, Sostdc1, Ivns1abp, Hdip1, Uck1, Atp5f1a, Shank3, Cyb5b, Tspan3, Trip12, Dst, Nme2, Ctsf, Epcam,
Psmb4, Uqcrh, Comt, Pdia3, Mob1a, Sumo3, Tmem176a, Sod2, Ndrg1, Dusp7, Nnt, Ndufv2, Tmem167b, Jmjd1c, Dstn, Pnrc1, Cycs, Uba2, Rbp1, C10h5orf15, Araf, LOC302085, Hnrnpm, Swi5, Ei24,
Hmga2, Selenof, Ammecr1l, Lrba, Fkrp, Nup88, Plekhb2, Hao2, Psat1, Osgin1, Pdlim4, Cisd3, Ptcd3, Emc10, Popdc2, Atp6v1a, Fahd2a, Sdcbp, Pon2, Sae1, Ndfip1, Rmi1, Zfp36l1, Id2, C1qa,
Glod5, Lyplal1, Rab11fip5, Ssr2, Nlgn2, Nudt4, Brk1, Ren, Gabarap, Cyp2e1, Capn15, Umod, Rpp14, Cisd1, Nap1l4, Thada, Gucy1b2, Plec, Egf, Akr1b1, Sptbn1, Fyttd1, Atp1b1, Spcs3, Rab6a,
Fbxl5, Marcks, Tgoln2, Dis3l, Derl1, Ccr5, Mrps18b, Itm2c, Ltap1, Mmp9, Cltc, Sorbs1, Ppfibp1, Clta, Cul3, RGD1561181, Jun, Ghdc, Rpl6, LOC690109, Ermp1, Polr1h, Vegfa, Sdhd, Ggh,
Slc7a12, Vdac3, Aldh6a1, LOC364802, Lmbrd1, Diaph1, Ppp2cb, Ankrd13c, Cdh1, Rab29, Wls, Aamdc, Agk, Tceal9, Auh, Rps17, Ubl3, Uso1, Aadat, Tmed10, Cmbl
